Set: BRD-A70155556_NP-001236_NCIH508_6.0_h_40.0_um
Species: Homo sapiens
Database: Harmonizome dataset LINCS L1000 CMAP Signatures of Differentially Expressed Genes for Small Molecules
Set type: small molecule perturbation
Association: gene-small molecule associations by differential expression of gene following small molecule perturbation
Measurement: gene expression by L1000 assay

Increased expression (86):
- PXDN (peroxidasin)
- TRO (trophinin)
- IGHD (immunoglobulin heavy constant delta)
- PDZK1IP1 (PDZK1 interacting protein 1)
- GAS6 (growth arrest specific 6)
- IGL (immunoglobulin lambda locus)
- SLC75A1 (solute carrier family 75 member 1)
- GATM (glycine amidinotransferase)
- SST (somatostatin)
- MXRA5 (matrix remodeling associated 5)
- PDIA3 (protein disulfide isomerase family A member 3)
- RASGRP1 (RAS guanyl releasing protein 1)
- COL6A2 (collagen type VI alpha 2 chain)
- CPA3 (carboxypeptidase A3)
- FHL1 (four and a half LIM domains 1)
- NUDT11 (nudix hydrolase 11)
- AKT3 (AKT serine/threonine kinase 3)
- TCEAL2 (transcription elongation factor A like 2)
- DSP (desmoplakin)
- RBP1 (retinol binding protein 1)
- DSTN (destrin, actin depolymerizing factor)
- THBS2 (thrombospondin 2)
- FAP (fibroblast activation protein alpha)
- PCDH17 (protocadherin 17)
- TF (transferrin)
- PERP (p53 apoptosis effector related to PMP22)
- DHRS2 (dehydrogenase/reductase 2)
- IGLV2-23 (immunoglobulin lambda variable 2-23)
- ALDH7A1 (aldehyde dehydrogenase 7 family member A1)
- FGFR3 (fibroblast growth factor receptor 3)
- RCAN2 (regulator of calcineurin 2)
- PFKL (phosphofructokinase, liver type)
- WLS (Wnt ligand secretion mediator)
- PAWR (pro-apoptotic WT1 regulator)
- FBLN1 (fibulin 1)
- TPM4 (tropomyosin 4)
- SRSF5 (serine and arginine rich splicing factor 5)
- IGF2BP3 (insulin like growth factor 2 mRNA binding protein 3)
- H1-10 (H1.10 linker histone)
- SPON1 (spondin 1)
- FHOD3 (formin homology 2 domain containing 3)
- ALB (albumin)
- BBOX1 (gamma-butyrobetaine hydroxylase 1)
- PBX1 (PBX homeobox 1)
- CAMK2N1 (calcium/calmodulin dependent protein kinase II inhibitor 1)
- SATB2 (SATB homeobox 2)
- GYPC (glycophorin C (Gerbich blood group))
- E2F2 (E2F transcription factor 2)
- NCAM1 (neural cell adhesion molecule 1)
- SULF1 (sulfatase 1)
- IGLV3-19 (immunoglobulin lambda variable 3-19)
- ZNF711 (ZFX family zinc finger ZNF711)
- KRT19 (keratin 19)
- PHGDH (phosphoglycerate dehydrogenase)
- RADX (RPA1 related single stranded DNA binding protein, X-linked)
- IGKV3-20 (immunoglobulin kappa variable 3-20)
- GLDC (glycine decarboxylase)
- CCK (cholecystokinin)
- IGHM (immunoglobulin heavy constant mu)
- SPON2 (spondin 2)
- MAN2A1 (mannosidase alpha class 2A member 1)
- RHOBTB1 (Rho related BTB domain containing 1)
- ID4 (inhibitor of DNA binding 4)
- BEX4 (brain expressed X-linked 4)
- PTGS1 (prostaglandin-endoperoxide synthase 1)
- MPPED2 (metallophosphoesterase domain containing 2)
- RAB2A (RAB2A, member RAS oncogene family)
- FN1 (fibronectin 1)
- TMSB15A (thymosin beta 15A)
- CCND2 (cyclin D2)
- DCN (decorin)
- COLEC12 (collectin subfamily member 12)
- IGLJ3 (immunoglobulin lambda joining 3)
- MEIS2 (Meis homeobox 2)
- MAF (MAF bZIP transcription factor)
- PCK1 (phosphoenolpyruvate carboxykinase 1)
- IGFBP5 (insulin like growth factor binding protein 5)
- TNFSF4 (TNF superfamily member 4)
- XIST (X inactive specific transcript)
- KCNJ16 (potassium inwardly rectifying channel subfamily J member 16)
- IGKV4-1 (immunoglobulin kappa variable 4-1)
- ZNF91 (zinc finger protein 91)
- TFAP2A (transcription factor AP-2 alpha)
- SERPINB2 (serpin family B member 2)
- 1060P11.3
- SERPINA1 (serpin family A member 1)

Decreased expression (128):
ABHD2, ACOT9, ACTN1, ADGRE5, ANXA3, AQP3, ARL6IP5, ARPP19, ATP6V0B, BAG1, BAZ1A, BIRC5, BST2, C8orf33, CALML4, CARMIL1, CCND1, CCND3, CD59, CDK4, CDKN3, CEACAM1, CEACAM5, CHPT1, CNIH1,
CP, CRYAB, CYC1, CYP1A1, DARS1, DDX3Y, DLD, EEF1D, EIF1AY, EIF5, EIF5B, EPB41L2, EPB41L4B, FAM13A, FHL2, G3BP1, GABRP, GGH, GLS, GTF3A, GTPBP8, HBB, HES1, HPRT1, HSPH1,
IMPDH2, INPP5A, IRAK1, KRT14, KRT15, KRT17, LAMB3, LGALS3BP, LRP10, LTF, LUC7L3, LY75, MAB21L2, MET, MGLL, MLEC, MMP7, MPZL1, MRPL19, MTDH, MTHFD2, MYC, NFIB, NOAZFP, NOLC1,
NR1H3, NTRK2, OAS1, OAS3, PAICS, PDZD8, PIP, PIP4K2C, PLAC8, PLAGL1, PLEKHM1, PPARG, PPIG, PROM1, PRPF4, PRPS2, PSMG1, PTDSS1, PTP4A2, PUF60, RAB40B, RBKS, RCN1, RPIA, RPL36AL,
RPL37A, RPS6KA1, SDHB, SEH1L, SERBP1, SFN, SHB, SLC39A4, SLC7A1, SPAG1, SPRY2, SYBU, TBC1D9, TBC1D9B, TIMM9, TLE1, TM4SF1, TMEM47, TNFRSF10B, TRAM1, TSPAN3, TSPAN31, TSPAN8, TUBB2B, UBAP2,
WDR3, WDR43, XBP1
